Experiment: MYCN SHRNA SKNBE2 HUMAN GSE84389 RNASEQ DOWN
Species: Homo sapiens
Database: ChEA3 benchmark signatures
Content: genes that go down after a single transcription factor is knocked out, knocked down or overexpressed (GEO study)

Genes (376):
APLP2, CAPZA1, ATAD2, APLNR, BAG6, BUB1B, MTRNR2L1, PHB1, LMNB1, SOX11, PRKAR1A, LGALS3BP, TUBB3, UBB, NUP160, SACK1D, PSMC3, MAP1B, PTTG1IP, CDC37, CENPO, TTYH3, NUSAP1, HIPK2, GNAS,
EIF2AK2, NME2, HCFC1, HMGB2, RTN4, SPTBN1, ANP32E, FLNA, DVL3, CCND1, RPS7, ALDOA, TOP2A, CDCA5, DEPDC1, GNG4, ILF2, DNAJA1, CKAP5, HNRNPU, LGALS1, PTBP1, UHRF1, AGPAT1, NUF2,
SPCS3, USP7, FSCN1, DUT, ATN1, CFL1, SV2A, YWHAQ, CALM3, AASDHPPT, STMN1, ACO2, MCM4, LRRC59, PLK1, CALR, ASPM, ERGIC1, HNRNPA0, TMOD2, RET, MTDH, FEN1, HAND1, TPI1,
DCHS1, STAU1, LBR, MAB21L2, EI24, MAZ, CENPF, EML4, MLF2, CSDE1, SLC7A1, GLUL, ALYREF, SUMO1, LPCAT1, MSN, HMGN1, TYMS, RPS2, DSTN, TMEM132A, MCM8, SCRN1, CHEK1, PSME3,
RGS5, HMGB1, CCNA2, CEP44, CCT7, GANAB, ARL6IP1, MTHFD1, GJD3, ASTN2, CCT5, BANF1, PRKDC, PARP1, ACLY, CHAF1A, PBK, UBE2R2, TUBB4B, MKI67, TMEM245, KNTC1, MCM6, IDH2, HNRNPUL2-BSCL2,
SELENOI, RANGAP1, MCM5, TNPO2, RAD21, UBE2I, CHRNB2, RRM2, HNRNPK, ARHGDIA, NCAPD3, UBE4A, CILK1, BUB1, PSIP1, CLNS1A, FOXM1, PSMD14, PKM, DTL, SLC35A4, SMC1A, FBXO8, LPGAT1, POLE,
TCF12, OAZ1, H2AZ1, MCM7, CPLX2, GAP43, TXNDC5, TEAD1, UNC5B, TRIM2, KIFC1, CCNB2, RCC2, MAP4K4, UBE2S, WSB2, PCNA, LUM, NSD2, TK1, NCAPH, ADGRL2, PPIA, RAB1B, SUPT16H,
RPLP1, BASP1, SZRD1, CERK, ZWINT, EIF4A1, NUMA1, CYCS, PYCR1, PRRC2B, CALM1, HNRNPD, VOPP1, CKAP4, ANKRD52, KIF5C, NASP, MCM3, HINT1, TUBA1A, MT-CO1, EEF1D, LSM4, PTP4A2, AARS1,
TAGLN2, DHCR24, USP22, RNF150, UBE2T, ILF3, MCM10, ARHGAP11A, ARF1, FBLN1, ARHGEF12, RRM1, DOK4, MDC1, DPYSL2, CKS2, BMPR2, NCOR2, CKS1B, CDC6, AKR1B1, ANXA2, GLUD1, GSPT1, PNMA2,
COLEC11, DEK, SLC7A5, MT-ATP6, CAND1, GAPDH, RBM4, SSRP1, RAN, BUB3, EIF3B, PHOX2A, NUCKS1, UBAP2L, HECTD1, RBPJ, SMG7, SPAG5, MYCN, HMGB3, S100A9, SMC2, NCAPD2, TUBB2B, RMRP,
PFN1, KIF11, HDGF, MLLT1, DHFR, CALM2, EIF5A, FKBP10, PTMA, ISOC1, KPNA2, TRIB2, FADS2, TACC3, XRCC6, LMNA, AP2B1, CENPE, THAP12, IGFBP4, CCNB1, TTLL12, DNMT1, SLIT3, GSTP1,
PRC1, CCT3, HMGN2, RBBP7, MYH9, PTN, MMP2, PACS1, MAD2L1, KIF22, CBL, KCNH2, CBX5, E2F3, PHGDH, FTH1, BRCA1, ADAM10, DPYSL5, GINS1, HNRNPR, CHCHD2, KIF18B, PPP2CA, STIP1,
SRSF6, P4HB, ECT2, MTRNR2L8, TUBB2A, UBC, EXO1, RANBP1, YBX1, UNG, HNRNPAB, MTRNR2L12, SMC4, CNRIP1, LMNB2, L1CAM, SDC1, SLC1A5, MACROH2A1, MARCKSL1, FANCI, PGAM4, TPM4, TIMELESS, HNRNPM,
PICALM, MT-CO2, SMARCD1, CDK1, EXTL3, FDPS, DDX23, IQGAP3, RACGAP1, KIF20A, HP1BP3, XPR1, UBE2C, PLEKHB2, E2F1, ACTB, NCS1, EIF3C, TH, MDH1, STMN3, TMPO, BIRC5, DDX39A, ETV4,
TPX2, XPO1, SF3B2, PDIA3, NCAPG, TUBG1, DAZAP1, TUBA1B, H3-3A, H2AX, MYBL2, SLC25A39, ZMIZ1, SNRNP200, ANLN, FUS, PCDHGC3, CNN3, ENO1, ASAP1, SMARCA4, FDFT1, PTK7, NEFM, MT-ND1,
SRPRA
